Silenced gene: ZNF254
Species: Homo sapiens
Database: CM4AI KOLF21J CRISPRi Gene Perturbation Atlas, Harmonizome

Up-regulated genes (235):
RPS29, CAPS, OTOF, OR2AG2, TEX19, FMO1, SHISA8, CYP3A43, KRTAP10-2, ZNF777, MYF5, AP1G2, PLIN1, KLK6, PKD2L1, TGM4, TTLL2, CYP2D6, SFTPC, CCN6, MOS, ABCA10, AKR1C2, KNG1, UBXN10,
SLC22A16, NTN5, ABCG5, DEFB134, C8orf90, OAZ3, FANCA, ANKRD52, RPL38, ACOT1, GOT2, TMC2, ADRA1B, CLEC4D, RGS4, DUSP13B, TMEM94, CFAP206, SIM2, LY6G6D, NXNL1, FAM209A, MSL2, TNFRSF14, COXFA4L2,
TDRD6, ZNF629, AOC3, AKR1A1, ABCG1, GPR22, SEC11A, IMPG1, ARR3, MBOAT4, ODAPH, RPL7, ITPKA, GOLM2, UTP20, PLEK2, TKT, KLK7, LARS1, SIX3, C2orf66, SLC6A17, EREG, GPR21, PSORS1C1,
PLCH1, POU3F2, PYCR1, IFNE, PMP22, TMIGD3, POLE4, PTGER2, MYO19, CMTM1, COL26A1, HIGD2B, DEFB123, C6orf58, S100P, NDST4, OSR1, PHF24, STK32C, ERP29, C18orf63, SPINK4, PTGDR, DOLK, SPR,
SLC25A1, TRIP11, H2BK1, ZNF98, C1QL2, C20orf204, CD6, CYP4A22, KLHL4, SMIM35, SSTR3, IAPP, MCM5, DLK2, GAS2L2, ATP5PO, SLC17A3, CXCL13, LIX1, NIM1K, BOD1L2, THAP4, NECTIN2, ANKRD2, MFGE8,
SYAP1, EBNA1BP2, PSG9, SPATS1, MEOX1, NOSIP, LRRC43, CDKN1B, FAM81B, BANF2, XKR7, GPR179, C3orf80, NNMT, NRXN3, GLYATL3, PSAPL1, SLC22A31, C4orf51, C1QL3, EOMES, TUBG1, OR2A5, CYP26B1, PROB1,
TAS2R50, HNRNPAB, TNNI2, CBLN3, FETUB, PGAM5, HS3ST6, MS4A3, CLEC4E, ROPN1L, SLC25A41, AKR1C3, TAFA1, MAMDC4, UGT1A8, PDCD1LG2, CSK, ACSL5, CSRP3, GYS2, KRTAP5-11, IFIT1B, SLC35G6, TGM7, TFPI2,
GGN, UCN, ZIC4, FMNL3, CCDC50, NKPD1, SRMS, CLTA, C20orf144, ARHGEF3, NPIPA8, SFTPB, ZSCAN30, CTSF, SLC26A4, XPNPEP2, PITX3, GPR84, SH3TC1, SLC7A9, LTB, POT1, SCRN2, PHACTR3, CXorf58,
FMR1NB, CST4, CHST5, CD5, FAM3D, SBSN, RBM24, AICDA, RNF32, RIIAD1, CFH, TEKTL1, CD19, RPL4, BTG4, DLX3, ZBED6, ZAR1L, TMPRSS4, TYK2, ING1, PDE2A, DLK1, AADACL3, ANKRD55,
CFHR4, ATF7IP2, GOLGA6L10, PCDHGA3, CXCR4, MAP4K4, BHLHA9, PRXL2C, CAPSL, ASGR2
